# CPC012 PC3 6H-BRD-K45842176-10.0

Organism: Homo sapiens
Source: Enrichr library LINCS L1000 Chem Pert
Set type: genes differentially expressed after treatment with a drug or compound
Resource: https://clue.io/

Up-regulated or higher (26):
- ADH5 (alcohol dehydrogenase 5 (class III), chi polypeptide)
- ALDH9A1 (aldehyde dehydrogenase 9 family member A1)
- ALDOA (aldolase, fructose-bisphosphate A)
- APEH (acylaminoacyl-peptide hydrolase)
- AURKA (aurora kinase A)
- BATF (basic leucine zipper ATF-like transcription factor)
- C5 (complement C5)
- CALY (calcyon neuron specific vesicular protein)
- CCL25 (C-C motif chemokine ligand 25)
- CDH3 (cadherin 3)
- CHRDL1 (chordin like 1)
- CLEC1B (C-type lectin domain family 1 member B)
- CLN5 (CLN5 lysosomal BMP synthase)
- DYNC1LI2 (dynein cytoplasmic 1 light intermediate chain 2)
- EI24 (EI24 autophagy associated transmembrane protein)
- FRMPD1 (FERM and PDZ domain containing 1)
- GNB5 (G protein subunit beta 5)
- LRPAP1 (LDL receptor related protein associated protein 1)
- NAXD (NAD(P)HX dehydratase)
- NOTCH1 (notch receptor 1)
- PLSCR2 (phospholipid scramblase 2)
- RFX1 (regulatory factor X1)
- SGF29 (SAGA complex associated factor 29)
- SLC29A1 (solute carrier family 29 member 1 (Augustine blood group))
- SMYD3 (SET and MYND domain containing 3)
- SNCA (synuclein alpha)

Down-regulated or lower (10):
- BAZ2A (bromodomain adjacent to zinc finger domain 2A)
- CAPRIN1 (cell cycle associated protein 1)
- CD164 (CD164 molecule)
- EIF5A (eukaryotic translation initiation factor 5A)
- GCAT (glycine C-acetyltransferase)
- ITCH (itchy E3 ubiquitin protein ligase)
- ITIH4 (inter-alpha-trypsin inhibitor heavy chain 4)
- NRG1 (neuregulin 1)
- PPP1R17 (protein phosphatase 1 regulatory subunit 17)
- ZNF862 (zinc finger protein 862)
